Organism: Homo sapiens
Source: CM4AI KOLF21J CRISPRi Gene Perturbation Atlas, Harmonizome

Up-regulated genes (276):
A3GALT2, AADACL3, ABCB11, ABCD3, ABHD12, ACTR3C, ADAMTSL5, ADCYAP1R1, AHSG, AIPL1, ALDH1L1, ANKFN1, ANKRD33, ANKRD53, ANKRD65, AP2M1, APH1B, APOB, ARHGAP15, ASB15, ATOH1, ATP10B, ATP5PF, ATXN2, AVPR1B,
B3GALT2, BAAT, BEAN1, BEST3, BLTP1, CA7, CASC3, CCDC150, CCDC28A, CCNG2, CCR9, CCSER1, CD248, CD300LF, CD8B, CDC42EP1, CDH24, CELF3, CEP55, CFAP68, CHRNA10, CLCA2, CLCN3, CLEC4A, CLEC4D,
CLIC2, CLK3, CNST, CNTN3, COL20A1, COX7A1, CT55, CTSS, CXCL1, CXCR2, CXorf58, CYP2W1, CYSRT1, DCTN6, DDI1, DEDD, DHDDS, DLX3, DNAH2, EBLN1, EFCAB12, EFCAB3, EFHD2, EIF4G1, ERVV-2,
EXOC4, EXOSC8, FAM13A, FAM149B1, FAM153A, FAM177B, FCRL5, FHOD1, FIGN, FLI1, FOXD1, FOXQ1, FREM1, FUT6, FYCO1, GABRA4, GALR3, GBA3, GDF7, GFAP, GJB3, GJD2, GLYATL3, GNG13, GPATCH2L,
GPR27, GPR33, GREP1, GRIFIN, GRIN2D, GRXCR2, GSC2, HDX, HEPHL1, HGD, HLA-DOB, IDH3A, IER5, IFT80, IGSF11, IL15, IL22RA1, INSL6, INSM1, ITGA11, ITGB5, IZUMO4, KANK4, KASH5, KCNA1,
KCNC2, KCNE4, KCNK16, KCNN4, KIAA1328, LAMB4, LAT, LCNL1, LETMD1, LOC124900192, LRRC36, LRRC61, LYL1, LYZL6, MAEL, MAFF, MAGIX, MARF1, MCPH1, MED9, MEOX1, MESP1, MICALL2, MINDY4B, MLC1,
MMP3, MORC1, MS4A13, MUC15, MVB12B, MVP, MYLK2, MYMK, MYZAP, NAA80, NACA2, NEURL4, NHLRC4, NIPAL4, NNT, NRN1L, NT5C1A, OR2A42, OR2B6, OR2L5, OR6B3, ORM2, P2RY12, PBOV1, PCDHA6,
PCDHGA4, PCDHGA7, PCDHGB1, PDE1B, PHACTR3, PITX3, POU3F2, PPP1R3G, PPP4R2, PRDM1, PRDM5, PRDM7, PRF1, PRR18, PRSS51, PSCA, PSPN, PTGFR, PTN, PVALEF, QNG1, RAB39A, RAB7B, RABGEF1, RAD9B,
RALGPS1, RASA4, RCSD1, RFPL2, S1PR5, SAA2, SCAI, SCEL, SELPLG, SETD2, SGCG, SH2D6, SIPA1, SLC11A1, SLC22A13, SLC22A8, SLC22A9, SLC25A26, SLC28A2, SLC2A5, SLC5A4, SLC8A1, SLFN5, SLX1A, SMIM17,
SNX20, SPACA1, SPATA9, SPATS2L, SPDYE2B, SPINK13, SPINK5, SPINK6, SPMIP11, SPRR2B, SSTR1, SSTR5, STK33, STYXL2, SYS1, TAF9B, TARS3, TAS2R19, TAS2R41, TBC1D10B, TBCEL, TBX10, TBXT, TCAF1, TCF23,
TFPI, TGM6, TNFAIP2, TNFSF10, TSPAN16, TTC9C, TTLL12, TUBB1, UBA6, UBL3, UGT2B17, UMOD, UPF3B, UST, VAT1L, WNT16, WWC2, ZC3H12D, ZC4H2, ZMYND15, ZNF441, ZNF534, ZNF578, ZNF705D, ZNF778,
ZSCAN12

Silenced gene: ZNF382
